Organism: Mus musculus
Source: Enrichr library RummaGEO DrugPerturbations 2025
Set type: genes differentially expressed after treatment with a drug or compound
Resource: https://rummageo.com/

Up-regulated or higher (432):
Dsc1, Pigh, Lrrc24, Pheta1, Rps13, Ect2, Orm1, Skic2, Khk, S100a11, Tnfaip1, Ptpro, Ndufa2, Rps23, Cnmd, Eef1b2, Gadd45b, Col16a1, Sema7a, Ppp4r1, Bcl3, Rpl10a, Dbi, Coxfa4, Psenen,
Hcfc1r1, Fbxl14, Mrpl41, Gnl1, Elovl1, Atp2b2, Pik3cb, Lars2, Ndufc2, Myo9a, Tm2d3, Rnasek, Sfrp2, Ctdnep1, Arhgef7, Lamp5, Rpl39, Irak1, Rras, Rps21, P2rx4, Rasgrp1, Gorasp1, Adss1, Smco4,
Bahd1, Tmem192, Tsen54, Enkd1, Ndufa13, Exosc8, Rps15a, Wif1, Fes, Pfdn5, Sox4, Tmed4, Rpl22, Slc26a6, Slc35a2, Cdk4, Mrpl14, Ostn, Gemin7, Csrp3, Usf1, Apcs, Slc23a2, Tmem176a, Lrrtm2,
Polr2l, Por, Lhx6, Cgref1, Psmd4, Dmpk, Nagk, Csf3r, Zfp513, Apoc3, Add2, Baiap2l2, Sdhaf1, Pgap2, Glrx5, Arl6ip5, Slc67a1, Fzd10, Keap1, Apoa2, Sorcs3, Tnk2, Polr2k, Pakap, Bmp8b,
Catsperd, Ostf1, Tpm1, Ctsg, Aldoa, Atp5f1e, Ilf2, Aanat, Rgs2, Dpp7, Lrrfip2, Ikbke, Tmem43, Eomes, Fndc5, Nup205, Romo1, Nalf2, Rbp1, Tmem271rt, Actg1, Pepd, Tmem97, Ost4, Cdx4,
Cnpy2, Trappc14, Ppp1r16a, Nkpd1, Apoa4, Tma7, Tmem120a, Rps9, Fads1, Cdhr4, Adamts15, Rps29, Stat2, Mtln, Card9, Tmem71, Ormdl3, Pla2g6, Slc37a1, Fkbp2, Vps37b, Kif20a, Cd300lf, Moxd1, Nadk,
Ripk2, Dpm3, Hnmt, Psme1, Chst14, Rpl36a, Rps7, Prrg2, Fam110a, Ndufa8, Cyth4, Sap30l, Susd6, Tlr1, Prss8, Trpv2, Ntan1, Ndufa1, S100a10, Rp9, Rps27l, Atr, Hao2, Tc2n, KIF4A,
Ncald, Cd14, Tmem238, Tmem125, Rpl30, Ddx4, Slc13a3, Tmsb4x, Sem1, Chst2, Ctsl, Arl8a, S100a9, Lamtor4, Gpx4, Vti1b, Sidt1, Hras, Prkg2, Adamtsl1, Tpcn1, Cd53, Unc93b1, Reep1, Itgb2,
C1qa, Inf2, Smdt1, Rusc1, Nedd9, Ifi35, F7, Spi1, Lsm4, Ctsz, Pf4, Cacfd1, Tfcp2l1, Dtnbp1, H2aj, Icam1, Metrnl, Cops9, Rpl13, Tex36, F13a1, Relb, Prom1, C1qb, Lratd1,
Timm8a1, Rps19bp1, Map3k14, Mtmr11, Lin37, Myl12b, Tmem161a, Tubb1, Tmem82, Mrpl48, Tmem176b, C1qc, Ncf4, Adrm1, Pgs1, Psmg4, Rps25, Prdm14, Galnt2, Adamdec1, Itgbl1, Caskin2, Gas2l1, Gfod2, Pdia5,
Tmem205, FCGR1A, Larp4b, Tmem102, Klf13, E2f2, Prpf31, Clcf1, Znhit1, Atg16l2, Atg7, Ptges, Rpl29, Vcam1, Gck, Slc34a2, Atp6v0e, Polr1c, Syt14, Pklr, Tyrobp, Cd300lb, Endod1, Snx10, Map2k3,
Ppp1r14b, Drap1, Prkar2b, Lamtor1, Prg4, Gar1, Copz2, Ppp1r42, Nrg1, Ptch2, Abcc4, Asb9, Rpl18a, Uxt, Lect2, Timp1, Smox, Cyba, Rhbdf2, Rps27a, Src, Tmeff2, Nelfe, Rhbdd2, Cx3cr1,
Stap2, Prelid2, Map2k2, Htra2, Flnb, Atp5me, C8g, Ndufa3, Spint2, Ifnar2, Tnfrsf12a, Fyb2, Spcs1, Rplp2, Dhcr24, Uqcc3, Pi15, Smpd2, Rps19, Smpd3, Cdk2ap1, Fdps, Rac2, Pld1, Tmem256,
Rps20, Meig1, Glis1, Mad1l1, Trappc4, Rnps1, Erc2, Mrpl53, Sdf2, Npas4, Col2a1, Tmem51, Tmbim4, Npdc1, Cox16, Bsg, Tmprss7, Il1rapl1, Tmem223, Gdf15, Krtcap2, Ndufb1, Hpx, Rps15, Rpl37a,
Drosha, Sirpa, Crip2, Chaf1b, Agtpbp1, Rpl36, Cdc34, Naglu, Arpp19, Slc12a4, Ttc38, Pkib, Cp, Antkmt, Actc1, Clu, ZNF205, Dtx4, Podn, Mgarp, Mrpl52, Sgpl1, Rab5if, Aldh3b1, Cmtm7,
Mpv17l, Ccdc149, Bod1, Atp6v0b, Nceh1, Atp5mj, Fam193a, Fam110c, Duoxa1, Calcr, Fez2, Hp, Glipr1, Pdzd2, Selenok, Cdk18, Galnt15, Fam171a1, Tmem184b, Klhl1, Cdc42se1, Dact2, Kcnj2, Rpl41, Fis1,
Gnptg, Anxa2, Polr1h, Exosc7, Aup1, Tie1, Rpl38, Mfsd11, Nebl, Ndufa5, Cuta, Serf2, Dad1, Prmt5, Dgki, Rpl23, Abhd11, Pef1, Kel, Kcnj3, Slc5a1, Tm7sf2, Mrps21, Slc25a1, Gprc5c,
Lrr1, Sar1b, Tradd, Serpina6, Tnfsf12, Srrd, Lgals3

Down-regulated or lower (275):
Sdr9c7, Mst1r, Birc6, B3galnt2, Kcnj15, Armc6, Shprh, Kcnab2, Golga1, Slc12a7, Wwox, Nsd1, Arhgap32, Hipk1, Acsm4, Zbtb39, Prkd3, Mga, Sp4, Rps6ka3, Slc26a4, Zbtb37, Sepsecs, Syne1, Tlk1,
Hmcn2, Clock, Mcm9, Ttc14, Smc5, Gabbr2, Lmbrd2, Timp2, Olfm1, Cdh13, Samd7, Mrc1, Gabpa, Rnpc3, Ntng1, Fryl, Slc26a5, Rnf215, Sgtb, Gpatch11, Cspg5, Pus10, Chka, Homer2, Cpd, Sall2,
Scyl3, Gapvd1, Mtm1, Cnot6l, Kif1b, Zfp516, OR11L1, Mcc, Mat1a, Wdfy2, Bbs10, Nhlrc2, Pon1, Ugt3a1, Il13ra2, Bmp10, Jam2, Armh2, Dmxl2, Erbin, Hip1r, Dpp8, Ppara, Syde2, Slc1a2,
Sltm, Ccdc30, Dsg2, Fam237b, Sgms1, Nr1i3, Pds5a, Rreb1, Paxip1, Rasa2, Gtf3c3, Ccdc6, Hcrtr2, Nr2c2, Slc16a10, Clcc1, Osbpl8, Foxp1, Cxcl12, Mtrfr, Lratd2, Rdh16, Jmjd1c, Pde5a, Magi3,
Fermt2, Zfp280d, Trmt9b, Dna2, Tspan7, Wdr33, Megf11, Nfxl1, Add3, Dcaf17, Abhd15, Tgif2, Grk1, Uri1, Fyttd1, Arrdc2, Tent4b, Chdh, Mims1, Arap2, Rmdn2, Usp3, Fbxo3, Trim15, Notum,
Tppp2, Pde7a, Retsat, Ttc6, Hook3, Acbd5, Axin2, Fkbp3, Foxo3, Dnm1l, Ppp1r3c, Aifm3, Tubgcp3, Ubqln4, Znrf3, Cnot1, Gclc, Hectd1, Atp11c, Xylb, ZNF397, Rwdd2a, Rcn1, Ppp3ca, Ahcyl1,
Zbtb26, Sytl4, Kmt2c, Nars2, Ythdf3, Dexi, Mysm1, Jade1, Tpk1, Elp4, Mgat3, Hcfc2, Relch, Aldh5a1, Ppm1k, Ash1l, Acap2, Plpp3, Gcc1, Mapk1ip1l, Col13a1, Slc39a2, Rb1, Bace1, Col27a1,
Entrep1, Spen, Wwc1, Klb, Calcrl, Pwwp2b, Slc16a2, Tmem123, Plce1, Fam135a, Nf1, Cdk6, Hectd2, Slc60a1, Dmgdh, Gck, Ankib1, Atp7b, Il1rap, Psmd9, Osbpl11, Rcor1, Cpeb4, Pkn2, Abcg8,
Ephb4, Cep83, Inhbe, Cnot2, Gprin3, Papolg, Mest, Lhfpl2, Ark2n, Luc7l3, Mib1, Hsf2, Cdk13, Slco2a1, C2cd2, Slc10a5, Plxnc1, Klhdc7a, Atrx, Slc35e3, Mdn1, Bend7, Map3k2, Slc25a23, Slc18a2,
Cpsf6, Nopchap1, Ap5m1, Kmo, Pcnx1, Tsc22d1, Dennd5b, Sgcg, Zfp638, Arrb1, Rev3l, Magee1, Brd3, Cobll1, Irs1, Abhd18, Eeig1, Plag1, pc, Capn7, Mapk9, Styx, Kcnb2, Glyctk, Usp45,
Fmr1, Ddi2, St6galnac3, Htra4, Cbx5, Pm20d2, Ush2a, Gys2, Trim23, Ahctf1, Eml4, Dab1, Ppp2r5d, Zbtb43, She, Aqp1, Pla2g2c, Sgms2, Syne3, Gcnt2, Zswim6, Pgr, Otog, Mars2

Set: GSE248858 6 V 0 TCPOBOP MOUSE
Study: GSE248858
